Set: State M6A Demethylase Alkbh5 GSE128574 1
Species: Mus musculus
Database: Enrichr library RNAseq Automatic GEO Signatures Mouse
Study: GSE128574
Set type: genes differentially expressed between conditions of a GEO RNA-seq study

Up-regulated or higher (250):
Ampd3, Gm33707, Slc1a3, Stxbp5, Mybbp1a, Cluh, Klhl21, Bop1, Washc2, Eif4g1, Nrg1, Ppp6r1, Mfhas1, Rps2, Gm15616, Nol6, Slc7a7, Elovl1, Plin2, Sf3b3, Ehd4, Kif1c, Gm13437, Npc1, Pdcd11,
Nacc2, Trap1, Prcc, GM14548, Nop14, Gm37348, Pxn, Anxa1, Tspoap1, Dhrs9, Asph, P2ry2, Cnn2, Prmt5, Stmn3, Bicdl1, Rrp9, Hspa1b, Fkbp4, Capzb, Rcc2, Gm16439, Ehd3, Gm11814, Nabp1,
Prmt6, Mllt1, Vim, Upf1, Trmt1, Prdm4, Lsg1, Prpf6, C1qbp, Gm45070, Cish, Bag3, Gm14676, Ears2, Rcl1, Ccr5, E2f4, Kdm2a, Carm1, Myo1e, Chmp1a, Anxa2, Poldip2, Sf3b5, Rnf40,
Pcnx3, Vti1b, Ripor2, Mrps7, Pbxip1, Gm13669, Batf, Midn, Slc43a2, Dgkz, Dnaja1, Gpr85, Lrrc59, Retreg2, Msrb1, Ip6k1, Ldlrad3, Sort1, Ranbp1, Map3k11, Sipa1l1, Hspa8, Abtb2, Mtss1, Ppif,
Eif6, Mtx1, Limk1, Tuba4a, Gm7781, Tbc1d2, Fscn1, Gnpda1, AIM1, Tmt1b, Rara, Slc2a1, Mapkapk3, Hspa2, Vac14, Gm6089, Wdr77, Eno1, Id2, Ftsj3, Csk, Lmna, Cd163, Ehd1, Mpdu1,
Ppp1r18, Tomm40, Wdr1, Pa2g4, Dse, Kifc3, Gm6157, Hivep3, Ctsa, Rpusd1, Cct3, Niban2, Grk6, Slc2a3, Slc2a5, Eno2, Ncln, Stau1, Mafb, Olfml2b, Zfp574, Bcl6, Mettl9, Ldlrap1, Polr1a,
Atad3a, Gm9436, Mrpl20, Strip2, Gas6, Snrnp25, Stat3, Thbs1, Ncf2-rs, Nedd4l, Csf1r, Dag1, Eif1ad, Mfn2, Gm12906, Dync1li2, Slco4a1, Smpd4, Mmp17, Phb1, Gm15725, Ppan, Scamp2, Ttll12, Rab11fip1,
Get3, Ppp1r10, Emc8, Rpl5, Dcaf1, Emc1, Gm5537, Ndufaf8, Gm13868, Idh3a, Coq9, Map3k20, Ykt6, Steap3, Pim1, Ptpn2, Prr12, Ppme1, Gm15936, Tdo2, Krt83, Vcan, Ipo4, Trmu, Tmem158,
Efhd2, Plekho2, Gm5855, Gm3687, Gm9115, Sbno2, Inpp5a, Hs3st3b1, Gys1, Brms1, Hspbp1, Ptx3, Gm5814, Fkbp15, Cyp1b1, Maf, Pou2f2, Maneal, RP23-419K14.11, Ier5l, Tlnrd1, Ddx11, Kctd12, Klhl18, Bcs1l,
Arrdc4, Srm, Rgl1, Rgs14, Clptm1, Tarbp2, Polr3h, Adamts15, Safb, Dock4, Plec, Hsf1, Zfp36l1, Aldh18a1, Preb, Slc35b1, Pgam1-ps2, Xpo4, Nsfl1c, Timm17a, Zc3h4, Kcnh2, Pira2-ps1, Gm5391, Noc2l

Down-regulated or lower (250):
6030458C11Rik, Aars1, Actr10, Adamts2, Adipor2, Aga, Agtpbp1, Ahcyl1, Ajuba, Aldh1l2, Alkbh5, Ank2, Ap1s2, Arhgap11a, Arhgef6, Arl4a, Asns, Ass1, Atad2, Atf4, Atf5, Atp8b4, Axl, Bbs2, Bcas2,
Bclaf1, Bpnt2, Btaf1, Btf3l4, Cadm1, Cars1, Cbs, Ccdc28a, Ccng1, Ccnh, Ccnl1, Ccpg1, Ccz1, Cdc42, Cep120, Cep57, Chac1, Cnot6, Col9a2, Csde1, Csnk1a1, Cyp2r1, Ddx1, Ddx5, Ddx60,
Dennd6a, Diaph3, Dmtf1, Dock11, Dpm1, Dram2, Drd5, Dusp1, Eef1a2, Eef1e1, Egr1, Egr3, Eprs1, Erap1, Erp44, Far1, Fhl1, Fig4, Fkbp3, Flrt1, Fos, Fosb, Fyn, Gars1, Gm11488,
Gm11637, Gm12112, Gm12543, Gm12934, Gm12988, Gm13337, Gm13730, Gm14270, Gm15223, Gm15452, Gm15544, Gm15773, Gm18012, Gm43191, Gm4879, Gm5320, Gm5385, Gm5424, Gm6863, Gm7334, Gm7666, Gm7901, Gm8296, Gpcpd1, Gpt2,
Grb10, Gtpbp2, Gucy2f, H1f0, H1f10, Herpud1, Hp1bp3, Igbp1, Ints6l, Irf2bp2, Irs2, Jdp2, Jun, Kansl2-ps, Kbtbd2, Kbtbd7, Kcng1, Kdm4a, Kdm6a, Kif15, Kif5b, Klhdc2, Knl1, Lmo4, Lratd2,
Lrrc4b, Lrwd1, Ly75, Lyst, Mad2l1, Map1b, Map4, Mars1, Mastl, Mdh2, Me2, Mindy3, Mlxipl, Mrc2, Mrps30, Mthfd2, Myef2, Nap1l1, Ncoa7, Nexn, Nfe2l1, Nfe2l3, Nmd3, Nr4a2, Nsmaf,
Nudt3, Nuf2, Nup54, Nup58, Oga, Ogt, Oxr1, P2rx1, Paip2, Pcdh12, Pck2, Pdcd4, Pde4b, Pdzd7, Phf10, Phf5a, Phgdh, Pibf1, Pik3cb, Pnpt1, Polq, Ppp1r15b, Ppp2r5a, Pkd1, Prps2,
Psat1, Psip1, Psma4, Psph, Lars1, Pxk, Pycr1, Rab8a, Rabgap1l, Rasa1, Rigi, Riok3, Rmdn1, Rnaseh2b, Rnf139, Rnf41, Rogdi, RP23-120M17.1, Rps6ka1, Rsl24d1, Rtn3, Samd9l, Sars1, Satb1, Sema4a,
Sesn2, Sfxn3, Shmt2, Slc30a9, Slc38a9, Slc6a9, Slc7a5, Smap2, Smarca5, Snap23, Snrpn, Snx4, Snx5, Snx6, Sos2, St3gal3, Stag2, Stat1, Stc2, Sytl1, Taf9b, Tbc1d15, Tcea1, Tent2, Tex30,
Timp3, Tm2d1, Top2a, Top2b, Trib1, Trim13, Tsen15, Ttc39b, Tube1, Uba7, Usp25, Vegfa, Vit, Vldlr, Vrk1, Wars1, Wdr11, Xpot, Yars1, Yipf4, Yme1l1, Zbed6, Zfp2, Zmym2, Znrf2
